ANKMY2
Homo sapiens, CM4AI KOLF21J CRISPRi Gene Perturbation Atlas, Harmonizome

Up-regulated genes (247):
APOH GP1BB UCHL1 GPRC5A SIGLEC15 DNMT3L CIROZ PDCD1LG2 PNLDC1 LBP CACNG3 SLC23A3 PODN SHE CFAP65 IQCM VIT ADAM2 APOBR KCNK15 PCDHGB3 REELD1 ATP5MGL ADRB1 AHNAK2
TTLL13 MYADML2 C11orf87 GDF7 ETHE1 NPTX2 ERICH6B RAB5B ENPP3 LINGO3 PAPOLB CCR9 BRDT NPY1R ASAH2 DHRS9 THEMIS CTXN3 MYH13 PON1 UMODL1 LPO TNFAIP1 NPPC CRPPA
TTC6 BMP3 STMN4 NUTM2A IZUMO1 LOC107986837 VN1R1 GPR26 SOX14 DMRTB1 HS3ST5 TRPV5 FOXG1 AMBP HEATR9 SRXN1 MAPKBP1 C2orf80 GFI1B NPFFR2 H2BW1 FGF16 KLHDC1 NLRP6 DLX3
IL16 SIAH3 LIPJ ASB5 C10orf90 TNFRSF14 RFNG DLL4 BTBD16 C22orf31 SPMIP8 EPX KCNMA1 EPB42 CFHR3 PRM1 MMP13 PCP4L1 ERC1 LTB4R2 PENK ZNF236 TACSTD2 SPDYE3 NLRP9
HM13 GK3 PAX6 RP1 DPPA3 CRYBB3 CCDC154 SERPINB11 SUSD1 LOXHD1 SLC15A5 CPLANE2 FIBIN H4C12 SPRY4 IZUMO4 HECW1 SLC9A7 FRG2C VAX2 LTF COL20A1 COL15A1 RBBP8NL SLC36A2
CDK5R2 EIF2B4 NAT16 QSOX1 ZNF705D VAC14 PSD2 SOSTDC1 BMX CAPN9 PKD2L2 PCDHA3 RRP7A STK39 UCP3 KCNA5 HSD17B13 FAM180A HORMAD2 CERS4 LILRA4 SLCO1B3 GLB1 P2RX1 CHRFAM7A
ASB9 TADA2A TUBA1B ACTL10 KDM5C RELN MBLAC1 SLC46A3 NPPA SLC26A1 RSPH3 P2RX2 ZNF835 TGM2 TUBB8 GMFG TTC36 IFNK TSHZ1 IL17B AJM1 GLIPR1 SMG6 TRHDE CGB7
CFAP61 TTC24 GATA5 WFDC8 ZNF469 LAMA2 USP51 NFKBIB TLR1 CD27 GOLGA8N TWIST2 MMP12 MRFAP1 MPP3 IDO2 SLCO2B1 CD53 THBD ERFE SLC36A3 RTL9 FAM131C GBX1 RUMY2
FAM229A STIL MYEOV LRRC3 HHIPL2 SLC45A2 SEMA3D ST6GALNAC2 OR9A4 SLITRK1 CORO6 IL4 MARVELD2 GREP1 LRRC52 ZNF831 ZNF532 HES7 LYNX1 C20orf202 IBSP RTN4RL1 RASD1 GMFB SMIM12
MEIKIN PGPEP1L UBLCP1 HDGFL3 CLXN VKORC1 H1-6 SNU13 KRTDAP AHSG ANXA1 ARHGAP26 MOV10 FADS6 AK3 TLDC2 TEX35 GBA3 CPN2 CCL5 TMPRSS3 C1QTNF2
